# CPC007 PC3 6H-mls-0315926 mls-0315926-10.0

Organism: Homo sapiens
Source: Enrichr library LINCS L1000 Chem Pert
Set type: genes differentially expressed after treatment with a drug or compound
Resource: https://clue.io/

Up-regulated or higher (22):
RRAGA, ZZZ3, CMAS, L1CAM, EXT1, INPP5K, SLC29A1, LMX1B, NPR2, KIF5C, LAMA2, GGCX, OR10J1, ZZEF1, NR4A3, ITSN1, CTTN, NOS2, NR3C1, CHM, HUNK, ADK

Down-regulated or lower (23):
- ARHGAP28 (Rho GTPase activating protein 28)
- DPF2 (double PHD fingers 2)
- TNFRSF21 (TNF receptor superfamily member 21)
- CHKA (choline kinase alpha)
- ABCC6 (ATP binding cassette subfamily C member 6)
- EPHA3 (EPH receptor A3)
- CNTFR (ciliary neurotrophic factor receptor)
- BBS4 (Bardet-Biedl syndrome 4)
- ETHE1 (ETHE1 persulfide dioxygenase)
- WASHC3 (WASH complex subunit 3)
- ELOC (elongin C)
- AOAH (acyloxyacyl hydrolase)
- APOBR (apolipoprotein B receptor)
- VCAN (versican)
- ASS1 (argininosuccinate synthase 1)
- ALDH6A1 (aldehyde dehydrogenase 6 family member A1)
- TNFRSF4 (TNF receptor superfamily member 4)
- CRB1 (crumbs cell polarity complex component 1)
- ABCC8 (ATP binding cassette subfamily C member 8)
- FGA (fibrinogen alpha chain)
- GPR65 (G protein-coupled receptor 65)
- CENPS (centromere protein S)
- FAM135A (family with sequence similarity 135 member A)
